# 9-ING-41_SW 1271

Organism: Homo sapiens
Source: Harmonizome dataset Tahoe Therapeutics Tahoe 100M Perturbation Atlas
Set type: drug perturbation
Association: gene-drug perturbation associations by differential expression of gene following drug perturbation
Measurement: gene expression by RNA-seq

9-ING-41 perturbation in SW 1271 cell line (Tahoe Therapeutics)

Increased expression (100):
- GAPDH (glyceraldehyde-3-phosphate dehydrogenase)
- SQSTM1 (sequestosome 1)
- TPT1 (tumor protein, translationally-controlled 1)
- ZSWIM6 (zinc finger SWIM-type containing 6)
- FNDC3B (fibronectin type III domain containing 3B)
- ABTB2 (ankyrin repeat and BTB domain containing 2)
- SEMA3C (semaphorin 3C)
- ITGA2 (integrin subunit alpha 2)
- BICD1 (BICD cargo adaptor 1)
- FMNL2 (formin like 2)
- SVIL (supervillin)
- IGFBP3 (insulin like growth factor binding protein 3)
- BPTF (bromodomain PHD finger transcription factor)
- EEF2 (eukaryotic translation elongation factor 2)
- ENO1 (enolase 1)
- HSP90AB1 (heat shock protein 90 alpha family class B member 1)
- SLC38A2 (solute carrier family 38 member 2)
- FBXL7 (F-box and leucine rich repeat protein 7)
- NEDD4 (NEDD4 E3 ubiquitin protein ligase)
- PNRC1 (proline rich nuclear receptor coactivator 1)
- IMMP2L (inner mitochondrial membrane peptidase subunit 2)
- B2M (beta-2-microglobulin)
- HIVEP2 (HIVEP zinc finger 2)
- EIF1 (eukaryotic translation initiation factor 1)
- IRAK2 (interleukin 1 receptor associated kinase 2)
- RPL35A (ribosomal protein L35a)
- BMPR2 (bone morphogenetic protein receptor type 2)
- KPNB1 (karyopherin subunit beta 1)
- BIRC3 (baculoviral IAP repeat containing 3)
- PHF20 (PHD finger protein 20)
- ARIH1 (ariadne RBR E3 ubiquitin protein ligase 1)
- MAP3K2 (mitogen-activated protein kinase kinase kinase 2)
- LRRC49 (leucine rich repeat containing 49)
- PMEPA1 (prostate transmembrane protein, androgen induced 1)
- RPS8 (ribosomal protein S8)
- NFE2L2 (NFE2 like bZIP transcription factor 2)
- SPTAN1 (spectrin alpha, non-erythrocytic 1)
- STAT3 (signal transducer and activator of transcription 3)
- RABGAP1L (RAB GTPase activating protein 1 like)
- MBNL2 (muscleblind like splicing regulator 2)
- ABL2 (ABL proto-oncogene 2, non-receptor tyrosine kinase)
- CENPP (centromere protein P)
- CLIP1 (CAP-Gly domain containing linker protein 1)
- GPATCH8 (G-patch domain containing 8)
- INTS6 (integrator complex subunit 6)
- AHR (aryl hydrocarbon receptor)
- LUZP1 (leucine zipper protein 1)
- R3HDM2 (R3H domain containing 2)
- SIK2 (salt inducible kinase 2)
- SYNE2 (spectrin repeat containing nuclear envelope protein 2)
- SH3KBP1 (SH3 domain containing kinase binding protein 1)
- WAC (WW domain containing adaptor with coiled-coil)
- MAP3K20 (mitogen-activated protein kinase kinase kinase 20)
- ZBTB20 (zinc finger and BTB domain containing 20)
- CYP1B1 (cytochrome P450 family 1 subfamily B member 1)
- RPS12 (ribosomal protein S12)
- LRCH3 (leucine rich repeats and calponin homology domain containing 3)
- MIPOL1 (mirror-image polydactyly 1)
- LRPPRC (leucine rich pentatricopeptide repeat containing)
- TNPO1 (transportin 1)
- RHOBTB3 (Rho related BTB domain containing 3)
- PRKCA (protein kinase C alpha)
- JAK1 (Janus kinase 1)
- PRR16 (proline rich 16)
- FTL (ferritin light chain)
- FNIP1 (folliculin interacting protein 1)
- ZC3H12B (zinc finger CCCH-type containing 12B)
- CMSS1 (cms1 ribosomal small subunit homolog)
- FTH1 (ferritin heavy chain 1)
- MED13L (mediator complex subunit 13L)
- RPS13 (ribosomal protein S13)
- ZXDC (ZXD family zinc finger C)
- GPC5 (glypican 5)
- PAG1 (phosphoprotein membrane anchor with glycosphingolipid microdomains 1)
- RPS27A (ribosomal protein S27a)
- SH3D19 (SH3 domain containing 19)
- PARP14 (poly(ADP-ribose) polymerase family member 14)
- HSPA8 (heat shock protein family A (Hsp70) member 8)
- NBEA (neurobeachin)
- RSRC1 (arginine and serine rich coiled-coil 1)
- TLE4 (TLE family member 4, transcriptional corepressor)
- AOPEP (aminopeptidase O (putative))
- FBXL20 (F-box and leucine rich repeat protein 20)
- UBQLN1 (ubiquilin 1)
- PLOD2 (procollagen-lysine,2-oxoglutarate 5-dioxygenase 2)
- ATP2B1 (ATPase plasma membrane Ca2+ transporting 1)
- PSEN1 (presenilin 1)
- CUX1 (cut like homeobox 1)
- SCAPER (S-phase cyclin A associated protein in the ER)
- RPS25 (ribosomal protein S25)
- TCF12 (transcription factor 12)
- BAZ2B (bromodomain adjacent to zinc finger domain 2B)
- CNBP (CCHC-type zinc finger nucleic acid binding protein)
- DENND5B (DENN domain containing 5B)
- SET (SET nuclear proto-oncogene)
- GMDS (GDP-mannose 4,6-dehydratase)
- PDIA3 (protein disulfide isomerase family A member 3)
- TXNIP (thioredoxin interacting protein)
- SMIM14 (small integral membrane protein 14)
- PTPN11 (protein tyrosine phosphatase non-receptor type 11)

Decreased expression (100):
- TMSB10 (thymosin beta 10)
- UACA (uveal autoantigen with coiled-coil domains and ankyrin repeats)
- VIM (vimentin)
- KCNMA1 (potassium calcium-activated channel subfamily M alpha 1)
- ZC3HAV1 (zinc finger CCCH-type containing, antiviral 1)
- PRELID2 (PRELI domain containing 2)
- FLNB (filamin B)
- AHNAK (AHNAK nucleoprotein)
- AKAP12 (A-kinase anchoring protein 12)
- YAP1 (Yes1 associated transcriptional regulator)
- MAPKAP1 (MAPK associated protein 1)
- PFN1 (profilin 1)
- GOLGA4 (golgin A4)
- MYH9 (myosin heavy chain 9)
- TAS2R14 (taste 2 receptor member 14)
- MT2A (metallothionein 2A)
- ERC2 (ELKS/RAB6-interacting/CAST family member 2)
- THSD4 (thrombospondin type 1 domain containing 4)
- DTNA (dystrobrevin alpha)
- LAMA5 (laminin subunit alpha 5)
- PTMA (prothymosin alpha)
- BASP1 (brain abundant membrane attached signal protein 1)
- SREK1 (splicing regulatory glutamic acid and lysine rich protein 1)
- MSN (moesin)
- PBX3 (PBX homeobox 3)
- RAD51B (RAD51 paralog B)
- ASAP1 (ArfGAP with SH3 domain, ankyrin repeat and PH domain 1)
- PTK2 (protein tyrosine kinase 2)
- RAI14 (retinoic acid induced 14)
- ITPR2 (inositol 1,4,5-trisphosphate receptor type 2)
- EGR1 (early growth response 1)
- NBAS (NBAS subunit of NRZ tethering complex)
- NAV2 (neuron navigator 2)
- SIPA1L3 (signal induced proliferation associated 1 like 3)
- SAMD4A (sterile alpha motif domain containing 4A)
- SMURF1 (SMAD specific E3 ubiquitin protein ligase 1)
- CEP250 (centrosomal protein 250)
- TRA2A (transformer 2 alpha homolog)
- SEPTIN7 (septin 7)
- SCFD1 (sec1 family domain containing 1)
- CDH4 (cadherin 4)
- ASPH (aspartate beta-hydroxylase)
- CTNND1 (catenin delta 1)
- FNDC3A (fibronectin type III domain containing 3A)
- SNX14 (sorting nexin 14)
- SLCO4A1 (solute carrier organic anion transporter family member 4A1)
- NDRG1 (N-myc downstream regulated 1)
- TANC2 (tetratricopeptide repeat, ankyrin repeat and coiled-coil containing 2)
- TOP2A (DNA topoisomerase II alpha)
- SKIC3 (SKI3 subunit of superkiller complex)
- POTEF (POTE ankyrin domain family member F)
- HDLBP (high density lipoprotein binding protein)
- SS18 (SS18 subunit of BAF chromatin remodeling complex)
- MPRIP (myosin phosphatase Rho interacting protein)
- PPFIBP1 (PPFIB scaffold protein 1)
- PICALM (phosphatidylinositol binding clathrin assembly protein)
- APLP2 (amyloid beta precursor like protein 2)
- COL5A1 (collagen type V alpha 1 chain)
- SEPTIN2 (septin 2)
- RBM39 (RNA binding motif protein 39)
- RAB6A (RAB6A, member RAS oncogene family)
- ARPC2 (actin related protein 2/3 complex subunit 2)
- PALM2AKAP2 (PALM2 and AKAP2 fusion)
- FAM13B (family with sequence similarity 13 member B)
- ANKRD11 (ankyrin repeat domain 11)
- PRRC2C (proline rich coiled-coil 2C)
- WASF2 (WASP family member 2)
- HERC4 (HECT and RLD domain containing E3 ubiquitin protein ligase 4)
- SEC16A (SEC16 homolog A, endoplasmic reticulum export factor)
- CD59 (CD59 molecule (CD59 blood group))
- TPX2 (TPX2 microtubule nucleation factor)
- ATP13A3 (ATPase 13A3)
- SEC24A (SEC24 homolog A, COPII component)
- PITPNC1 (phosphatidylinositol transfer protein cytoplasmic 1)
- RPS6KA2 (ribosomal protein S6 kinase A2)
- CALM1 (calmodulin 1)
- P4HB (prolyl 4-hydroxylase subunit beta)
- BCLAF1 (BCL2 associated transcription factor 1)
- HMGA2 (high mobility group AT-hook 2)
- RBM25 (RNA binding motif protein 25)
- ADAM10 (ADAM metallopeptidase domain 10)
- NUCKS1 (nuclear casein kinase and cyclin dependent kinase substrate 1)
- IDS (iduronate 2-sulfatase)
- TGM2 (transglutaminase 2)
- BIRC6 (baculoviral IAP repeat containing 6)
- HNRNPA2B1 (heterogeneous nuclear ribonucleoprotein A2/B1)
- CRLS1 (cardiolipin synthase 1)
- CALU (calumenin)
- GLG1 (golgi glycoprotein 1)
- PRKAR1A (protein kinase cAMP-dependent type I regulatory subunit alpha)
- ACTN1 (actinin alpha 1)
- MIS18BP1 (MIS18 binding protein 1)
- ZNF292 (zinc finger protein 292)
- CWF19L2 (CWF19 like cell cycle control factor 2)
- MCTP1 (multiple C2 and transmembrane domain containing 1)
- CNOT2 (CCR4-NOT transcription complex subunit 2)
- AGAP1 (ArfGAP with GTPase domain, ankyrin repeat and PH domain 1)
- LMAN1 (lectin, mannose binding 1)
- PGK1 (phosphoglycerate kinase 1)
- OASL (2'-5'-oligoadenylate synthetase like)
